TBXA2R knockdown 96h A549
Homo sapiens, Enrichr library L1000 Kinase and GPCR Perturbations

Set type: genes differentially expressed after knockdown, knockout, mutation or overexpression of the named gene
Resource: https://clue.io/

Up-regulated or higher (300):
AANAT, ABL2, ACHE, ADAM19, AFAP1, AIRE, ANGPTL4, ANKFY1, ANKMY1, ANKRD26, AP4M1, APBB1, ARL2BP, ARSD, ASH1L, ATF7, ATG2B, ATXN2L, AVPR1A, B3GALT5, B9D2, BCL2, BEST1, BOK, BRF1,
BRSK2, BTNL2, BTRC, C13ORF41, CA5BP1, CABP2, CABP5, CACNA1E, CADM4, CADPS, CASP2, CCDC82, CCR3, CDC42EP2, CDH9, CDK5R1, CDKN2A-AS1, CDYL, CEP135, CHD4, CHD7, CHRNA10, CHRNE, CLASP2, CNGB1,
CNOT4, COL19A1, COLQ, COQ8B, CREBBP, CRYBB2P1, CSF1, CSF2, CSNK1D, CTAGE11P, CTF1, CYLD, DCLK2, DEDD, DHDDS, DHX16, DISC1, DLGAP4, DNAH9, DNAJC4, DNM2, DOC2A, DOCK5, DRD3, DTNB,
DTX3, EDA, EFNA2, EGF, ELL, EPS15L1, ETV3, EVI5, FAM110D, FER1L4, FGF21, FN3K, FOXC2, FOXD3, FRMD4B, FSCN2, GABARAPL3, GABRQ, GADD45GIP1, GAS8-AS1, GFM1, GHSR, GJC1, GML, GNAT2,
GOLGA8G, GP5, GPATCH4, GPR157, GPR173, GPR21, GPR25, GRIK3, GRM7, GUCY2F, H2AC4, H2BC11, H4C2, HAPLN2, HERC2, HLA-DRB4, HLA-DRB6, HNRNPA3P1, HNRNPUL2, HOXD9, HSPA4, HTR3B, ICOSLG, IER3, IL10,
IL18R1, INPP5K, IQSEC3, ITGB3, JAK3, JMJD6, KCNG2, KCNIP2, KDM6B, KISS1, KLF17P1, KLF8, KLHL18, KLHL35, KPLCE, KPNA1, KPNA6, KRT37, KXD1, LARP1, LARP4B, LILRA5, LINC00474, LOC100093698, LOC100130354,
LOXL2, LRRC3, MAG, MAGIX, MAN1A2, MAP2K4, MARK2, MAX, MC1R, MEAK7, MECP2, MEF2D, METTL2B, MIF, MLLT10, MLNR, MOCS3, MOG, MRPL41, MSI1, MYC, N4BP3, NEUROG1, NEUROG3, NFKB2,
NIPAL3, NME1, NOP14, NPBWR2, NPPC, NPY2R, NR4A3, NSUN7, NUP153, NYX, OR10H2, OR11A1, OR1F2P, OR2B2, OR2W1, OTOF, OTOR, PAPOLG, PCDH1, PCGF3, PDC, PDGFB, PITPNA, PKLR, PKN2,
PLA2R1, PLEKHG3, POU3F3, PPIL6, PPP1R10, PPP2CB, PPRC1, PRCC, PRDM10, PRKRIP1, PTGER3, PTPN21, PTPRJ, PYGL, QPCTL, RAB35, RASA3, RAVER2, RB1, RGS12, RHO, RIPK1, RNF8, ROBO4, RPA4,
RPS6KB1, RRH, RRP1, RS1, RUNX2, S100A5, S1PR2, SAFB, SCAND2P, SEMA4F, SIGLEC8, SIK2, SLC12A9, SLC14A2, SLC25A30, SLC25A42, SLC2A4, SLC34A1, SLC49A3, SMIM2, SNTB2, SOCS3, SP2, SPTBN5, SRF,
SSX7, STAG1, STAMBPL1, STX6, STXBP5L, SUV39H2, TACR1, TAF5L, TAOK2, TAS2R13, TAS2R16, TBC1D2B, TBKBP1, TECTA, TET3, TF, TMEM39B, TMPRSS15, TNFRSF4, TNFRSF9, TRAF3, TRAV8-3, TRGV5, TRIM33, TRIP11,
TRPV5, TTC22, TUBG2, UBA6, URB1, VPS53, WNT10B, WRNIP1, YIPF4, ZBP1, ZBTB1, ZC3H14, ZC3H4, ZFP36L1, ZKSCAN5, ZMYM6, ZNF221, ZNF235, ZNF276, ZNF3, ZNF343, ZNF471, ZNF550, ZNF75D, ZNF839

Down-regulated or lower (300):
ABCB11 ACADSB ACRV1 ACSM1 ACTL7B ADAM18 ADAM22 ADCY10 ADRA1B AKAP4 ALPI AMOT ARHGAP26 ARHGEF26 ATF7IP ATG10 ATP2B3 ATP8B2 AVPR1B BAP1 BICDL1 BLVRA C1orf174 CA5A CACFD1
CACNA1S CAPN10 CBX8 CCDC33 CCDC7 CCDC70 CCDC85B CCHCR1 CCT8 CD68 CDC25C CDH20 CDK3 CETN1 CHRNB4 CLCN5 CNGB3 CNOT9 COL4A3 COPS8 COQ3 CPS1-IT1 CRACDL CST8 CYLC1
CYP2A7P1 CYP2B6 DAG1 DCAF11 DCAF15 DDX28 DNAJC28 DOK2 DRD2 DUS2 E2F1 ECH1 EFCAB6 EFR3B EIF2B3 ERC2-IT1 ESRRB ESS2 FAM186A FAM66D FANCA FMO5 FOXA2 FRK FRMD8
FRS3 FSHR FSTL4 GABRA4 GAPDH GDF15 GEMIN7 GFER GGTLC1 GID8 GJA8 GK2 GMPPB GPR32 GPR45 GPRIN2 GRIP2 GRK2 GRM1 GSN-AS1 GSTCD GSTT4 GTF2A1 H2AP H2BC15
H3-4 HAAO HEMK1 HES2 HGH1 HIVEP3 HR HROB HSD17B10 HTR5A ID2B IFT122 IL17RC INSL6 INTS11 IRGC JPH3 KCNA4 KCNJ13 KCNN1 KCTD2 KDM4D KIAA0319 KIF25 KIF25-AS1
KRT36 KRT85 LAMA1 LIG3 LIMK1 LLGL1 LOC100130741 LOC400084 LOC57399 LPAL2 LRAT LRRC20 LRRC37BP1 LRRC75B LYPLA2 LYPLA2P1 LYZL6 LZTS1 MADCAM1 MAGEB4 MASP2 MATCAP2 MBD2 MBL1P MGAT5
MIA2 MIIP MIR600HG MPC2 MTHFR MTNR1B MUTYH MVK MXD3 MYH15 NAA11 NACA2 NCAPH2 NCLN NCR1 NENF NEU2 NEUROD4 NLRX1 NOS1 NPHP4 NR6A1 NSL1 NT5M NTF3
NUBP2 NUP214 NUP85 OGFOD2 OR10C1 OR1F1 OR2B6 OR52A1 OR5I1 OR6A2 OTUD7B PARD6A PAX1 PCDHA2 PES1 PEX16 PGK2 PICK1 PIWIL2 PKD2L1 PLA2G2E PLA2G3 PLAAT2 PLCH1 POM121L9P
POU3F4 PPARA PPFIBP2 PRDM5 PRKN PSMC3IP PTPN6 RAB3IL1 RAB40C RAD54L RAD54L2 RASSF9 RECQL5 RGR RHBG RNF31 RPL30 RPL35A RPL37 RPL7 RPL7A RPLP1 RPS10 RPS12 RPS13
RPS18 RPS20 RPS21 RPS24 RPS27 RPS29 RPS3A RPS6 RPSA SCN10A SCNN1G SCTR SEC14L4 SFI1 SHBG SIGLEC7 SIRT6 SKIC2 SLC22A14 SLC25A23 SLC5A5 SLC6A11 SLCO1A2 SMAD6 SMAD9
SNAPC5 SPACA1 SPATA1 SSTR1 STK11 SURF1 TAB1 TAFAZZIN TBX6 TEC TEX28 THAP10 THOC5 THRA THTPA TMEM151B TMPRSS5 TOLLIP TOP3A TOP3B TPSG1 TRAIP TRBV10-2 TRMT9B TRPC3
TRPC7 TSSK2 TTC12 TTPA UBE2D4 UBOX5 UCP3 UQCRB USP22 VSX1 YIPF2 YY2 ZBTB7C ZNF142 ZNF219 ZNF280B ZNF287 ZNF384 ZNF44 ZNF442 ZNF484 ZNF576 ZNF76 ZP2 ZSCAN12
